Tacalcitol
Homo sapiens, Enrichr library LINCS L1000 Chem Pert Consensus Sigs

Set type: genes differentially expressed after treatment with a drug or compound
Resource: https://maayanlab.cloud/sigcom-lincs/#/Download

Up-regulated or higher (242):
ABL1 ACTC1 ADGRE5 ADK AGL AHNAK2 AK1 AKAP12 AKR1B1 ALCAM ALDH1A2 ALDH1A3 AMIGO2 AMPD3 ANO1 ANXA3 AOC1 APBB2 AREG ARHGAP22 ARHGEF2 ARPC1B ASNS AXL BAG2
BASP1 BEX3 C1QA C1QB C1R CAPG CAPNS1 CBS CCN5 CD163 CDA CDC20 CDC25B CDKN1C CEACAM5 CEACAM6 CEBPB CEMIP CEP55 CH25H CHAC1 CHIC2 CHST2 CLDN7 CLGN
CLIC3 COL6A3 CPVL CRISP3 CRNN CTSD CXCL12 CYBA CYP1B1 DBN1 DDIT4 DDR2 DHCR7 DKK1 DLC1 DLD DNASE1L1 DPYD DST DUSP1 DUSP5 E2F2 ECM1 EFNB2 EHD2
EIF4EBP1 ENO2 EPHB2 F3 FADS1 FBP1 FGFBP1 FIS1 FOS FSTL1 FTH1 FUT8 FXYD6 FZD2 G0S2 GALE GALNT12 GNAS GPER1 GPI GPRC5A GPX3 GSDME HAS2 HERPUD1
HILPDA HMGA2 HMGB3 HSPA8 ID1 IDH2 IFITM1 IFRD1 IGFBP3 IGFBP4 IGFBP5 IGFBP6 IL6 INHBA INHBE INSIG1 ITGB2 ITPR3 JCHAIN JUNB KLHL41 KRT13 KRT15 KRT19 KRT7
KYNU L1CAM LARP6 LCN2 LGALS3BP LIF LIMCH1 LOX LPAR1 LPCAT1 MACROD1 MALL MAN1C1 MAPK13 MB MDK MMP1 MMP3 MSRB2 MTMR1 MUC5B MYL6B NAMPT NFKBIA NMU
NPY1R NRIP1 NT5E OXTR PCDH9 PCK2 PDGFA PDGFRA PDLIM5 PFKP PFN2 PGAM1 PHGDH PITX1 PLBD1 PLOD2 PLPP3 PNKP POLD4 POLR2I PRSS8 PSAP PSIP1 PTN PTPRD
PTTG1 PTX3 RALB RGS4 RHOBTB3 RHOD RPL39L RTL8C S100A7 S100P SATB2 SCD SCEL SCG5 SEMA3B SEMA5A SERPINB1 SH3GLB2 SHOX2 SLC35A3 SLC38A1 SLC7A1 SLC7A5 SLIT2 SLPI
SOBP SPRR3 STATH STC1 STC2 STEAP3 STK26 STK39 TAX1BP3 TBCB TCEA2 TFDP2 TFPI TFPI2 TGFA TGM2 TIMP1 TMEM165 TMSB15A TNFAIP2 TNNC1 TNNT1 TPBG TPCN1 TPD52L1
TRIB3 TSKU TSPAN4 TSPYL5 TTN TXNDC9 TXNRD1 UCHL1 UCP2 VAPA VAT1 VEGFA VEGFC VOPP1 VSIG4 WSB2 XK

Down-regulated or lower (245):
AADAC, ABCG2, ADGRG6, ADH5, AGT, AHR, AHSG, ALDH1L1, ALDH4A1, ANKRD28, ANPEP, APOH, AQP9, ARHGEF3, ARL5A, ASRGL1, ATP10A, ATP2B1, ATP6V1B1, ATXN1, AZGP1, B4GALT6, BCAM, BFAR, BST2,
BTG3, BTN3A2, C1QBP, CA2, CALCRL, CALD1, CANT1, CCNG1, CCR7, CD200, CD36, CD74, CD93, CDC42, CDO1, CDSN, CES1, CHD4, CHL1, CIAO3, CLDN1, CLEC11A, CLU, COQ8A, CRIP1,
CSAD, CSRP2, CTR9, CTSG, CX3CL1, CXADR, CXCL5, CYP2C9, CYP2E1, CYP3A5, CYTIP, DAPK1, DDX3Y, DLX2, DOCK10, DOK5, EAPP, EDNRB, EIF1AY, EIF3M, ELANE, ENAH, EPPK1, FABP4, FBXW7,
FGA, FGB, FGF13, FGF9, FGFR3, FGFR4, FLT3, FNBP1L, GAS1, GGCT, GJA1, GLA, GMFG, GNAL, GNL3, GPM6B, GPR171, GPX7, GRB14, GRWD1, HAL, HAT1, HECA, HIBCH, HMG20B,
HNMT, HOXB7, HOXC6, HPGD, IARS2, IGFBP2, IL1RAP, IL2RG, IL6R, INA, ITGA6, ITGB1BP1, ITM2A, JAG1, KCTD12, KDM5D, KLK7, KRT17, KRT2, KRT81, LAMC1, LAMP5, LCE2B, LEF1, LGALS4,
LGR4, LIMK2, LIMS1, LMCD1, LMO4, LPAR6, LPCAT3, LPL, LSM5, LY75, LYST, MAGT1, MAMLD1, MAOB, MECOM, MEF2C, MERTK, METRN, MFSD12, MIA, MOB4, MRPS2, MTUS1, MXRA5, MYRF,
NAA15, NAGPA, NCOA2, NID1, NLRP2, NOP56, NQO2, NR3C1, NR5A2, NSG1, NSMF, P2RX1, PAGE4, PCK1, PCNA, PDE4B, PIP, PLCB1, PLPP1, PMP22, PON2, PRKCA, PSMB8, PTGER2, PTPRM,
RAB40B, RADX, RBMS1, REG1A, REG3A, RELB, RGCC, RHOB, RNF11, RNF128, RNH1, RPS17, RPS4Y1, RPS6KA5, RRS1, RTP4, RUNX3, S100A10, SCD5, SCGB1D2, SCGB2A2, SDC2, SELL, SERINC5, SERPINB9,
SEZ6L2, SIRPA, SLC30A1, SLC4A1, SNAP25, SORBS1, SOX9, SPARC, SPINK1, SPINK2, SPON1, SPP1, SRC, ST3GAL6, STK10, STUB1, TAP1, TCF7L2, TDRD12, TFCP2, TGFBR3, THAP11, TIGAR, TIMP3, TKTL1,
TLR4, TM4SF20, TM4SF4, TNFSF10, TOB1, TOX3, TPM2, TPRKB, TRAPPC3, TTR, TUBB2A, TYRO3, UGT2B15, UGT2B28, VAMP1, VCAN, WFDC1, WT1, ZBTB18, ZW10
